DUSP12
Homo sapiens, CM4AI KOLF21J CRISPRi Gene Perturbation Atlas, Harmonizome

Up-regulated genes (247):
ABCB11, ABHD4, ACAA2, ACADL, ACOT9, ACP4, ACSL5, ACTR3C, ACVRL1, ADAM8, AMH, ANAPC10, AOC1, AQP8, ARG1, ARMCX6, ART4, BHLHE40, BSX, BTG4, C11orf52, C19orf67, C3orf70, CA10, CABS1,
CALCA, CALR3, CCDC159, CCKAR, CCL17, CCR6, CD300LG, CD5, CD86, CER1, CERS3, CFAP299, CFAP53, CHAMP1, CHRNA9, CIDEA, CIST1, CLDN14, CMIP, CMPK2, CNTNAP3C, COL20A1, CPB2, CRB1, CSDC2,
CYP39A1, DAO, DCAF12L2, DNAH12, DNAJC12, DR1, DRP2, EDAR, ETV2, F7, FAM178B, FAM222A, FCRLB, FGF6, FGF7, FGF9, FLNC, FNDC9, FOXJ1, FOXL1, FPR1, FRG2C, FXYD5, GARIN1A, GARIN5B,
GBA3, GGT5, GH1, GIMAP4, GIPC3, GJB4, GMFG, GNG3, GPR22, GREM1, GUCY2F, HACD1, HAO2, HCLS1, HES3, HES4, HIPK4, HLA-E, HNF4A, HOOK2, HRH4, HS3ST6, IL16, IL1R1, IL25,
IL36G, INHBE, INTS13, IRAG2, KCNH4, KCNJ4, KIAA1143, KLHDC1, KLHL35, KLK6, LAMP3, LCNL1, LDB3, LETMD1, LHX8, LMNTD1, LOC124901449, LRRC3, LRRC56, LRRC61, LRRC9, LRRTM2, LSMEM1, MAG, MAGEA2,
MAP4K2, MC5R, MEOX2, MOV10L1, MPG, MPST, MUC6, MYBPC1, MYEOV, MYO1G, MYOZ2, NAPSA, NEDD1, NEUROG3, NHLRC1, NLRP10, NLRP8, NPBWR1, NR0B1, NR1H4, NR2F1, NTF4, NUCB2, NUFIP1, NXPE1,
OR14A2, OR1C1, OR2A42, OR52H1, OR52N4, OR6B1, OR6F1, OTOF, OTP, OVCH1, PANO1, PAPOLG, PCDHA3, PCDHAC1, PCDHGA1, PCDHGA4, PCDHGB5, PDE6C, PFKFB1, PGAP4, PLA2G4B, PLD6, PPP1R11, PPP2R1A, PRDM16,
PTEN, PTGS2, RAB34, RGS19, RNF167, ROPN1B, RPA4, RPL13A, RPL9, RPS4X, RRH, RRM2, RTL5, S100A9, S100Z, SACK1A, SCRT2, SERPINB5, SETD4, SGCE, SHISAL2A, SHOX2, SIM1, SLC16A8, SLC17A8,
SLC22A7, SLC30A10, SLC9C2, SMIM22, SORCS3, SOSTDC1, SPAAR, SPATA31C1, SPATA31H1, SPATA9, SPATS1, SPI1, SPINK13, SPMIP8, SUN3, TANK, TDRD10, TEKT2, TEX38, TEX48, TIGD4, TLE6, TMEM132E, TMEM156, TMEM86B,
TMOD4, TPH1, TRAF3IP3, TRIM17, TTLL2, TUBB1, UBXN10, WFDC10A, YTHDC1, YY2, ZAR1L, ZBTB32, ZBTB42, ZMYND15, ZNF446, ZNF467, ZNF470, ZNF492, ZNF639, ZNF761, ZSCAN32, ZSWIM3
